Gene set: BRD-K95246884
Species: Homo sapiens
Database: Harmonizome dataset LINCS L1000 CMAP Chemical Perturbation Consensus Signatures
Set type: small molecule perturbation
Association: gene-small molecule associations by differential expression of gene following small molecule perturbation
Measurement: gene expression by L1000 assay

Increased expression (8):
PDE6A, CCL27, RGS6, BMP3, CRHR1, TFAP2B, GUCA2A, PYY

Decreased expression (8):
VPS28, NR2F1, ARID4B, NMRK1, SERPINB1, SLC48A1, ID4, NAGA
